SETDB1 (DataSet_02_52)
Homo sapiens, KnockTF

Method: differential expression after knockdown or knockout of a transcription factor or cofactor; direction is not given

Most changed genes, in the source's order (500):
PRDM6, LOC643733, GRAMD2A, MDFI, KCNC2, GDPD4, PDGFRB, MOG, FAM180A, ATP6V1G2, EPHA8, PCDHGC3, PAX5, CD244, ENOX1, FAM170B, KLK15, GPHA2, USH2A, BTN1A1, NID1, ABCA9, ZBTB7C, MYO3A, CELA2A,
ATP1A2, COL2A1, PKHD1L1, ALOX15, MYL7, DIP2C, NPAS3, CYP4X1, IGFBP3, B3GAT1, DNAH6, PRTG, DUSP26, HNF1A, ZIC1, SNX20, ESR1, C1orf210, PHEX, A2M, ARNT2, C16orf90, TOX2, DCLK1, IGDCC3,
SIDT1, CMTM2, TRIM55, SOX7, IL5RA, EFEMP1, ULK2, CNTN5, DPYSL5, PRUNE2, PXDN, ZNF385D, CACNB4, B3GALT5, ETS1, ALCAM, BTBD17, CAPN8, MUC17, TTC23L, SCNN1A, RAPGEF4, OR10K1, BMP7, ENPP6,
CTRC, PTPRD, NOS1, NPR3, SAG, LOC100240735, GABRG2, GPR156, NRP2, PSG9, SLC35F3, EVPL, IGFBP5, C16orf89, PDE1C, MSR1, KMO, LOC100130950, CYP1B1, ALPI, ELSPBP1, ZNF853, IL1B, NECAB2, RND3,
CLDN14, IL7R, KAAG1, PCDH7, APOA2, SYCP3, MSH4, TMEM200A, SLC26A9, ZFP42, AMBN, MATN2, VSTM2L, RAET1K, SPRR3, SEPTIN3, SPP1, FCRL3, MNDA, RET, KLHDC9, CHRNA3, MOGAT3, DRD2, SVOPL,
FCGR3B, GPR142, IL13RA2, SORL1, GLB1L3, ZFP28, STYXL2, CHN2, CREB3L3, OR2T2, GLOD5, PHOSPHO1, PKD2L2, RASGRF1, CDH3, FERMT1, CYTIP, ARG1, BMPER, JCAD, CTRB2, NIPAL4, SLC6A12, MASP1, HBM,
MED12L, NRXN3, ALOXE3, SPON1, EPN3, FHL1, ALB, TEX12, UPK1A, LMOD2, RGS7, DNAJB13, RARRES1, LAMA2, LRRTM1, HTR7P1, SGCB, SERPINF2, OLFML1, TYROBP, IL1R2, ISM2, COL20A1, CPE, STOX2,
MUC6, CYP4F3, HCG22, SCARNA13, SIGLEC5, HLA-DRA, CX3CL1, ERC2, CD200R1, SLC13A5, CRYBA4, INSL3, CD300A, DTX1, ANKRD20A4P, CSH2, DNAH9, CYP46A1, SALL4, KCNIP3, HOXC11, PDGFRA, LPP, PNLDC1, SOX17,
CLDN2, NPTX1, SHISA2, ABCG2, CD247, IGFBP2, SLC47A1, FRG2B, TTLL10, MGP, SASH3, MYO7B, EPS8L3, OPN1SW, MEGF11, FCRLA, B4GALT6, RUFY4, SMAD9, TMIGD2, EPHA1, FBXO43, PDE7B, TRIM72, CNTN2,
SFTPA2, HTR3E, GPR155, CDK15, NAALADL2, LRRC10B, MIR17HG, GEM, CRIP1, SIGLEC6, SOX30, PSG6, CYP17A1, FRZB, OR2AG2, TRIML2, C9orf50, NRP1, CPM, OR2B2, ADCY5, OLFML2A, SUSD5, OR2T5, LEFTY2,
NT5C1A, KCNS1, MAEL, SOAT2, USHBP1, HLA-L, HMOX1, SELPLG, FBLN7, OR6M1, GNAT2, SYT1, RASD2, AHR, GALNT3, SEC16B, LHCGR, ZNF365, SPACA3, MYH15, CAMK2D, LMOD3, IGFN1, ITGA2, CCDC68,
ELFN2, COL3A1, TDRD12, KLHL38, CCBE1, SLC24A3, CCDC73, DLGAP2, TCL1B, PCDHGC5, FLJ16779, PKD1L2, TMEM176A, VASH2, TUBA3E, AMOTL2, CAPN11, KLHDC7A, HBB, LRGUK, GUCA1A, ACSM2B, PCSK1N, SACK1E, EBI3,
UPK3B, BACE2, ABCG5, RSPH10B, ZNF135, OR2C3, KRT13, PPARGC1A, NRN1, KIAA1671, CCL5, MYRIP, UNC5B, OIT3, ABCA6, ENTREP2, CDH6, LZTS1, CRYGN, FAM107A, SLCO4C1, LY6H, SPATA13, MIXL1, RNF222,
IQCF3, JAG1, LRRC25, RARRES2, CDHR2, APOA1, KLF12, FBXO15, HOXD8, CABP7, RNF125, LOX, EPB41L4A, ZHX2, EYS, SDR9C7, GPR20, NOX4, NOL4, MYO1B, KIF12, PSD2, TRIM40, HP, MMP2,
ABCC3, RNF112, ARHGEF4, SYTL2, NECTIN4, COL5A1, PM20D1, PSG1, CLU, SYTL5, TEDDM1, PTGES, COL16A1, GPX2, GCNT1, SYCP2, TRIM9, CD36, FMN1, OR1D2, PRSS45P, PLD5, CEACAM21, SYNGR4, RRN3P2,
SYT8, NWD1, CRIP3, TNFRSF25, LRRN3, TCEAL7, FPR3, RNASE4, PRKN, NPM2, MAPK4, DACT1, LOC153910, COL1A2, DHRS9, AIM2, SMAD1, POU3F2, PDE1A, RAX, FHOD3, GPR25, DAB2IP, CAVIN3, RYR2,
GPR61, FLJ21408, A2ML1, RASSF6, MMP1, TLR9, CD48, ITGBL1, SIGLEC10, GADD45B, KIF25, DPP6, PSD3, GSDMA, NSG2, DMRT2, OLIG2, CSTA, IRGC, CLEC3B, KLK4, CSF2, TWIST1, FCGR2B, BARX1,
CPB1, CMTM7, ATL1, CFTR, KCNG1, FRMPD1, CAMK2A, NUAK1, IPCEF1, SMC1B, PCSK5, SLC8A3, SFRP4, FZD10, SEMA5A, VSX2, DPPA4, LY9, GNAI1, MYOM3, THSD7B, GPR17, A1CF, SLC22A8, LGI2,
FMN2, DNAI3, XIRP2, OR51E2, PCSK1, P2RY2, LINC02915, SH2D4B, PNPLA1, HEPHL1, PAPPA, MAGEA11, ADAMTSL2, ASB9, TNFSF10, SLIT2, LOC388942, UPP1, CD200R1L, ATP2C2, DLX6, SLC14A2, UACA, MMRN1, ROBO4,
RPRML, CTAG1B, ITGB2, PRSS2, RASSF2, TMEM278, HAS1, BEST4, MUC4, DDO, GPM6B, TFF1, TRPM3, EFCAB5, CHST6, NACAD, PTPRB, FGD3, GJB5, SYT6, AQP2, KCNJ10, TSPAN18, RXFP1, ANO5
